Set: BB-14-KA05_0.1uM
Species: Homo sapiens
Database: Harmonizome dataset NIBR DRUG-seq U2OS MoA Box Gene Expression Profiles
Description: Dose=0.1uM, Droxidopa, Norepinephrine Precursors targeting ADRA1D, ADRA1B, ADRA2A, ADRA2B, ADRA2C, ADRB1, ADRB2, ADRB3 (Novartis, 92974)
Link: https://pubchem.ncbi.nlm.nih.gov/compound/92974
Set type: drug perturbation
Association: gene-drug perturbation associations by differential expression of gene following drug perturbation
Measurement: gene expression by RNA-seq

Increased expression (3):
- PXMP2 (peroxisomal membrane protein 2)
- MYL6 (myosin light chain 6)
- NPC2 (NPC intracellular cholesterol transporter 2)
